Organism: Mus musculus
Source: Enrichr library HDSigDB Mouse 2021
Set type: gene signatures collected for Huntington's disease research
Resource: https://www.hdinhd.org/

Genes (1074):
Mapk6 Muc6 Ubxn7 Mamld1 Epb41l5 Rpl18a Acot13 Dmd Srcap Cblb Brwd3 F8 Nrg3 Pcdh11x B3gnt2 Gpr139 Eml5 Pik3r5 Arhgap39 Hipk3 Dcakd Khdrbs3 Arhgef33 Cd2ap Dpysl2
Alg11 Dmxl2 Rps23 Gprin3 Dnttip2 Ift43 Ppp1r12a Rrbp1 Slc29a3 Barhl2 Setd2 Mios Fign Slu7 Gnat1 Ube2t Syne1 Hdac4 Cep128 Arid5b Lgmn Zfp14 Dctd Sp2 Bnc2
Helb Sfr1 Heg1 mt-Nd4l Ndufaf4 Gcnt7 Atn1 Asxl3 Swt1 Kcnma1 Dnajc21 Ndufa12 Cdk6 Arhgap32 Sec24b Sik3 Fat4 Rpl37rt Slc8a1 Plcb4 Lrch3 Sap130 Bdp1 Clock Angptl3
Stk3 Sptbn1 Akap9 Atf7ip Huwe1 Abra Klhl11 Cenpx Dennd1b Gabra6 Utp3 Leo1 Atp6v1g2 Prdm9 Hspb6 Lrriq1 Pcdhga10 Rad9b Cep85l Lgr5 Lin28b Erc1 Dach1 Rad50 Strn3
Sipa1l3 Grid2 Rtl1 Pcdhb7 Slitrk3 Smap1 Ppargc1b Cdh12 Sec24a Elf2 Syn1 Trpv3 Bcl2l15 Idua Hdx Prpf4b Spaca6 Etnppl Ybx3 Mcc Pcdhb16 Reep6 Zhx2 Tmsb10 Shank1
Leng9 Ube2e1 Wdr89 Lrch1 Jpt2 Phf3 Lin54 Rad54l Rere Syn3 Osmr Kcnj3 Akap5 Tasl Scn8a Far2 Foxm1 Ccl11 Whamm Pcbd2 Ep400 Cachd1 Megf10 Zfhx3 Nup98
Tll1 Bsn Ier5l Cntln mt-Atp8 Slx4 Tbc1d8 Tcp11l1 Tspan18 Naalad2 Ss18l2 Pdcl Ibsp Rfx7 Zbtb16 Fcgr2b Cmya5 Uba52 R3hdm1 Tigd5 Mrpl39 Plce1 Ptges3 Cfap47 Aff3
Pdcd5 Neurod2 Il36g Bclaf1 Sh2d3c Inhba Kat2b Hif3a Rcor3 Fer Taok1 Myct1 Ankrd34b H2bc14 Epha6 Slc5a12 Bmp2k Bmpr2 Srrm2 Snap91 Lrrc7 Hykk Epb41l4b Qser1 Hspa2
Kcnj16 Cdkal1 Maml2 Hmgb2 Spen Myh11 Atad2 Lrtm1 Adamts3 Elof1 Ndnf Cmip Aldob Npat Ackr5 Cracd Ranbp2 Mipol1 Ccdc148 Akap13 Epb41 Ppfia2 Smad1 Rpl21 Ctnnd2
Mbnl2 N4bp2l2 Ptprm Pitpnb Ino80d Fmnl2 Pdap1 Rtp3 Lamp2 Epsti1 Rpl31 Cep112 Ccnk Klf3 Pms1 Nefm Rbms1 Cox6a1 Erich3 Lsm2 Spata31f3 Gm773 Ndufc1 Reln Ksr2
Klf6 Runx1t1 Ncoa6 Trpc6 Unc79 Pcnt Zbtb20 Cited2 Prdm8 Mrpl34 Nrxn1 Golim4 Atxn7l1 Ift70a2 H2ac19 Ift54 Cd68 Ccdc171 Ptchd4 Glis3 Atrx Ccpg1 Camk4 Dgka Pglyrp1
Smarca2 Zbtb1 Phf14 Zmat1 Gli3 Mki67 Ccdc15 Lrrc58 Gata3 Denr Nlgn1 Tbck Pcf11 Rbm4 Zgrf1 Capzb Creg1 Satb2 Ntm Ssc5d Gabbr2 Hsd3b9 Atxn3 Per2 Ptpn22
Duoxa1 Vax2 Appl2 Fn1 Arid4b Fam221b Rab8a Stard6 Tdrd5 Zfp957 Mpig6b Sh3rf3 Myh9 Kmt2a Ppp6r3 Trim40 Tex47 Bmp7 Prr36 Brix1 Cldn8 Erbin Gpr82 Hirip3 Ranbp9
Caap1 Pcp2 Plcb1 Brca2 Bmyc Upf2 Ncam2 Gabrg3 Triobp Stk10 Cnot3 Fam193a Scg5 Kat6a Med12l Tfap2a Cbln3 Cdk11b Ppargc1a Nxpe2 Pdcd10 Nrk Ndufb4 Macf1 Map1b
Arhgap11a Cacna1e Med21 Gpx3 Tgfa Nmrk1 Erbb4 Shc3 Ntsr1 Polr2k Rgs22 Gpc6 Stac3 Tenm3 Kirrel2 Ank2 Uqcr10 Pcdhga11 Csnk2a2ip Atp11c Cecr2 Wipf3 Cnot4 Heatr5b Cdkl5
Luzp2 Tmem108 Phc3 Cpeb3 S100a1 Znhit6 Mageb16 Usp53 Sos1 Fau Mrtfb Ccdc28b Grik2 Hcfc1 Gpr171 Fat1 Tmem35b Ankib1 Sox9 Gab2 Uimc1 Rev1 Unc80 Cnksr2 Bloc1s1
Arhgap21 Bptf Mta1 Stk32a Nexn Itgbl1 Ajap1 Eif5b Ankef1 Fut9 Trip11 Apex2 Usp2 Cd302 Dnajc15 Nsrp1 Plec Tbp Wdcp Sgcd Pwwp2a Rpl4 Ptprq Rsbn1l Chn2
Kat6b Ubr3 Padi1 Tenm4 Atf2 Xpa Tchh Oscar H2bc21 Zcrb1 Mbd5 Csmd1 Gpatch4 Iqcj Ash1l Rabgap1l Fli1 Corin Timm8b Smad4 Ankrd17 Sclt1 Iqck Palld Dgkh
Plin4 Tomm6 Wipf1 Zc3h6 Rif1 Lrrfip1 Xkrx Cntnap2 Magi2 Fzd3 Fmn1 Arg2 Stxbp3 Rras Ikzf2 Aif1 Zmiz1 Ndst4 Pkp4 Arl8b Cpeb4 Ncam1 Slc38a6 Mga Baz1a
Ctcf Hnrnpa2b1 Txlng Rev3l Arid1b Mid1 Xkr6 Nav2 Nufip2 Skap2 St13 Usf3 Sorbs2 Hivep1 Pura Mybpc1 Vps37a Rps17 Tmf1 Neb Dglucy Psd4 Pacc1 Nrg1 Pxk
Cep295nl Fgl1 Apc Dync2i1 Lyrm1 Cyb5r2 Myh10 Cox6c Pard3b Arpp21 Runx2 Mysm1 Zbed6 Gfra2 Stxbp5 Drosha Myo16 Cep350 Ccer2 Fbxo32 Proser1 Pclo Vps13c Taf1d Pcdhgb7
Hcfc1r1 Bhlha15 Mbtps2 Hgs Xpr1 Tpx2 Nabp2 Ubl5 B3galt1 Srgn Mbnl1 Tnrc6b Scaper Cspp1 Rsf1 mt-Nd2 Rab5if Tex30 Cdh2 Ifih1 Fbrsl1 Rbmx2 Map2 Slurp1 Ncor1
Pcdhga4 Sfmbt1 H2ac20 Hipk2 Btc Gtf2a1 Alms1 Ptprd Ifitm2 Pcdhb22 Dcdc2b Klf5 Chic1 Pcdh15 Nbeal1 Ncf1 Trmt112 Arglu1 R3hdm2 Usp50 Nefh Neurod1 Wbp1 Ifit3 Kcnd3
Dhtkd1 Prrc2c Cfap46 Immp2l Ncoa1 Alkbh6 Pax6 Lsm7 Dvl3 Kcna2 Otos Map7 Cyb5r3 Robo1 Tymp Cacng3 Ctxn3 Ggps1 Nfat5 Ndst3 Gng13 Spag17 Zdhhc21 Elavl4 Rpl10a
Hook3 Sema6a Golgb1 Lamtor5 Phf6 Kcnb2 Pcdhb2 Trmt13 Gnaz Cript Cpa6 Zc3h14 Oprm1 Tma7 Alg3 Exoc6 Tra2a Zfhx4 Cenpu Tox Rpl32 mt-Nd5 S100a11 Trps1 Tmem258
Nedd9 Baz2b Gas2l3 Basp1 Anp32b Wasl Nbea Pcdhgb4 Ldb2 Tet2 Stag1 Rapsn Top2b Esf1 Zfp37 Dnm2 Pp2d1 Hp Srgap1 Selplg Glcci1 Golga4 Mucl3 Golm2 Pcdhga5
Smc3 Prdm5 Pde5a Gpr151 S100a8 Cep290 Kcnq3 Ylpm1 Scn2a Rps19bp1 Dnajb9 Daam2 Dpcd P4ha3 Zbtb6 Rbm8a2 Ethe1 Hectd4 Il20rb Camk2b Abcf1 Hif1a Mettl27 Gigyf2 Hmgn5
Emcn Ano3 Mmp13 Hecw2 Rasal2 Camsap2 Vps13d Igsf9b Xkr4 Pam16 Lin7a Efcab5 Syt10 Stx11 Epc2 Qrich1 Sgip1 Zdbf2 Hnrnpul1 Mest Ift20 Dynlrb1 Npas3 Sap25 Hsd17b2
Vcan Dap Slc26a3 Kif21a Cwf19l2 Pcdhb4 Nasp Gli2 Klf11 Dhdh Zkscan1 Mmaa Plpp3 Grin2b Hivep3 Apbb2 Polr2i Mlip Ndufaf2 Rabgap1 Hcn4 Smpx Creb5 Lrba Pcdhb17
Sfrp5 Pabpc5 Axin2 Gatad2b Ubn2 Adgrl4 Crebbp Klf12 Fn3krp Lrriq3 Gabrr2 Pabpc1 Ppp1r17 Cyp24a1 Krtcap2 Dst Tanc2 Pibf1 Rnf152 Pfdn2 Kcnh7 Map1a Pnn Rpl28 Nup214
Adgrb3 Rbm27 Zc3h13 Adra1a Pstpip2 Nf1 Foxc1 Rbis Scamp3 Brd4 Myo10 Arid2 Ggct Mllt3 Rnf111 Zfr Kmt5a Dtnb Sema3e Tle3 Prkn Upf3b Plekha5 Kansl1l Ubap2l
Foxp1 Lca5 Vps13b Ythdc1 Wdr70 Pcdhb20 Katnal1 Pbdc1 Lcor Rims2 Ubc Ptchd1 Mast4 Dcc Atad5 Anapc13 Selenof Ckap5 Ubxn4 Tcf7 Golga3 Luc7l3 Dgkg Anxa3 Smc5
Bmi1 Rprd2 Usp8 Pcdh9 Gtf2f1 Polq Rbm6 Ngf Fam186a Nup93 Lnpep Rbm33 Vps13a Ccar1 Pds5a Stag2 Ptprj Pdia4 Lifr Rpp40 Hspb7 Ebf1 Rbx1 Cherp Ndufaf6
Mettl21c Pcdhgb5 Rorb Hcn1 Cntn3 Gin1 Mdga2 Pcdhgb6 Lrrc17 Csmd2 Rpl10-ps3 Cdr1 Atg12 Dcdc2c Malsu1 Olig2 Setbp1 Marf1 Dlx6 Gpr75 Plekhn1 Cox7a2 Ptrhd1 Zfp36l2 Tceal5
Camta1 Nrxn3 Zeb1 Iscu Hepacam Sass6 Polr2a Gria3 Tacc2 Fat2 Zscan2 Itpr1 Bex1 Mtx1 Csmd3 Faim Cryab Atg10 Pcdhga7 Cobl Mfap3 Atad2b Hecw1 Carmil1 Tagap
Nav1 Onecut3 Sntg1 Tpm2 Utrn Serpina10 Cpsf3 Rad52 Tmem60 Raph1 Ctnna3 Aff2 Pcdhgb1 Mylk4 Snrpd1 Marchf11 Irs2 Ubtd2 Klhl10 Taf15 Nipbl Irs1 Ccdc88c Cr2 Ttn
Ankhd1 Pou3f2 Ankrd12 Prox1 Blm Ank3 Exoc4 Chd7 Tpr Evi2 Ccdc59 Dzip1 Snapc1 Lpp Slc38a12 Fgd4 Tox2 Fat3 Grin2a Ncor2 Foxj3 Foxn3 Htr2b Ndufv3 Cox20
Eri1 Asap2 Ktn1 Tab3 Calb1 Ascc3 Ptbp2 Gapvd1 Txlnb Tm2d1 Ttll1 Trpc5 Rps27l Phactr4 Prxl2a Cox7c Ccdc124 Arfgef1 Bbx Psmc4 Mmachc Fstl4 Onecut2 Onecut1 Cltc
Cntn5 Eif3a Cald1 Smarca1 Paip2 Crtam Synpo2 Ang6 mt-Co2 Lrrc18 Got2 Rpl27 Slc26a1 Arfgef3 Prpf40a Scel Epas1 Cd300lf Scmh1 Idi2l Cep162 Lrp1b Haus3 Unc5c Drc4
Nucleolin Nhsl1 Uqcrb Kmt2e Dcst1 Aatf Cpeb2 Sned1 G6pc3 Prr12 Arid1a Gab3 Npy Jmjd1c Ep300 Abi3bp Ltbp2 Il2 Acot1 Adarb2 Helz Grpr Prkdc Gmnn Nfib
Top1 Selp Kcnh5 Elk4 Cbll1 Nfia Ccdc66 Pcm1 Tm4sf20 Bicra Filip1l Cenpf Vps26a Gpr183 Exph5 Peak1 Wdr44 Sycp2 Pom121 Chd2 Lekr1 Caps2 Il16 Ccser1 Pogz
Cops9 Shank2 Gucy1a2 Ago3 Adamts6 Tmem150b Hdac9 Adgrl3 Ppp3r2 Tent2 Nucks1 Gabrb1 Fam135a Agap1 Arid4a Ccdc112 Ezhip Ndufc2 C5ar1 Erc2 Rara Ddi1 Lst1 Zeb2 Snapc3
Bicd1 Gfy Ccdc169 Snapc5 Strbp Kcng1 Uchl5 Idh3g Kmt2c Pcdh7 Rimbp3 Wnk1 Rnf180 mt-Cytb Nfix Shprh Fyb2 Igf1r Itpr2 Mpc2 Cdk12 Kif24 Hnrnpm Hnf1b

Set: Down-regulated Genes In Pons Of ATXN3 KO Mice GSE117605
Study: GSE117605
